FOXD3 KO MOUSE GSE58960 CREEDSID GENE 1417 DOWN
Mus musculus (genes given as human orthologs), ChEA3 benchmark signatures

Content: genes that go down after a single transcription factor is knocked out, knocked down or overexpressed (GEO study)

Genes (259):
ACTR2, ADH5, AHCY, AKAP12, ALDOA, ANP32A, ANP32E, ASNS, ATP5F1A, ATP5F1B, ATP5PB, ATP5PF, ATP5PO, BANF1, BCCIP, BEX1, BEX4, BIRC5, BNIP3, BTF3, BZW2, CACYBP, CALCA, CCNB2, CCT6A,
CDC20, CDCA8, CDH1, CDK1, CHCHD1, CHCHD10, CHCHD2, CKS1B, CLDN7, CLK1, CLNS1A, CNBP, COX5A, COX6C, COX7A2, COXFA4, CRIPTO, CSE1L, CSRP2, CYC1, CYRIB, DDIT4, DEK, DHX15, DNMT3B,
DPY30, DSTN, DUSP6, DUSP9, DUT, ECT2, EEF1E1, EIF1AX, EIF4A1, EIF4A2, EIF4B, EPCAM, ERAS, ESPL1, EZH2, FAM162A, FEM1B, FGF4, FKBP3, FLNB, G2E3, GAB1, GABPA, GAPDH, GDI2,
GEMIN6, GLO1, GLOD4, GMNN, GSTA4, GTF2E2, H2AX, H2AZ1, H3C2, H4C3, HADH, HAX1, HIGD2A, HINT1, HK2, HMGB1, HMGCS1, HNRNPA0, HNRNPA3, HNRNPH2, HNRNPH3, HNRNPLL, HPRT1, HSP90AB1, HSPD1,
IARS1, IDI1, IGFBP2, IL2, IMP3, ING2, INSIG1, IVNS1ABP, KDM1A, KLF10, KLF4, KLHL13, KRT18, KRT8, L1TD1, LARS1, LBR, LDHA, LDHB, LMNB1, LSM4, LSM5, LYAR, MAD2L1, MCL1,
MCM4, MCM6, MCM7, MED30, METTL5, METTL9, MIX23, MKI67, MKRN1, MORC1, MRFAP1, MRPL18, MRPL24, MRPS16, MSH2, MSMO1, MTHFD1, MTHFD1L, MTM1, NAF1, NDUFA13, NDUFA6, NDUFA7, NDUFB11, NDUFS6,
NDUFV2, NEDD4, NEUROD1, NIPSNAP1, NONO, NOP10, NSUN2, NUDCD2, OOEP, PAICS, PALD1, PARK7, PARP1, PCNP, PDK1, PEBP1, PFDN4, PGAM1, PGK1, PHC1, PHF10, PHLDA2, PIGQ, PIM3, PKM,
PKP2, PNP, POLD2, POLR2K, POU5F1, PPA1, PRPS1, PSAT1, PSIP1, PSPH, PTGES3, QDPR, RAB9A, RBMXL1, RBPMS2, RFC4, RNF145, RPL15, RPL36AL, RPS27L, RPS6KA6, SAMM50, SAP30, SARNP, SDHB,
SERBP1, SET, SF3B1, SFXN1, SINHCAF, SKIL, SLC25A5, SLC2A1, SNHG6, SNHG8, SNORD47, SNRNP40, SNRPA1, SNRPD1, SNRPD2, SNRPE, SNRPF, SOCS3, SOX2, SP3, SPINT2, STMN1, STMN2, SUCLG2, SUMO1,
SUMO2, SYCE2, TARDBP, TBCA, TCEA3, TCF15, TCFL5, TCP1, TDG, TDH, TET1, TMA7, TMEM230, TOMM5, TOP1, TPI1, TUBB2B, TVP23B, TXNIP, UBA2, UBE2T, UCHL3, UPP1, UQCR11, UQCRC2,
UQCRFS1, USP28, VBP1, VDAC1, VDAC3, XRCC5, YBX3, YWHAE, ZRANB2
